# AA-84-PX05_0.1uM

Organism: Homo sapiens
Source: Harmonizome dataset NIBR DRUG-seq U2OS MoA Box Gene Expression Profiles
Set type: drug perturbation
Association: gene-drug perturbation associations by differential expression of gene following drug perturbation
Measurement: gene expression by RNA-seq

Dose=0.1uM, 2-Methylsulfinyl-8-pentan-3-ylpyrido[2,3-d]pyrimidin-7-one (Novartis, 18374784)

Decreased expression (1):
RPL11

Link: https://pubchem.ncbi.nlm.nih.gov/compound/18374784
